Organism: Homo sapiens
Source: Harmonizome dataset LINCS L1000 CMAP CRISPR Knockout Consensus Signatures
Set type: gene perturbation
Association: gene-gene associations by differential expression of gene A following perturbation of gene B
Measurement: gene expression by L1000 assay

Increased expression (249):
KRT14 SCGB2A2 ADM KRT17 SDC4 CXCL14 KRT7 AMIGO2 DSP SLC7A5 S100A7 ADO PIP ENAH JCHAIN CRISPLD2 PFKFB3 MAGEA3 KRT23 PLAAT3 AQP3 OXTR KRT16 TGFB1 VTCN1
TMEM63A ACTN4 TUFT1 S100A12 COQ8A NLRP2 AGRN FNDC3B ECM1 CFD MINK1 SOX9 PLK1 SKIC2 PLPP2 RUNX3 PKP1 NIBAN1 ST6GALNAC2 IGHMBP2 C2CD2 PPP1R13L DUSP5 LTBP2 KRT18
CRCT1 BST2 SYNM DDX21 QSOX1 COL7A1 RANGAP1 EEF1A2 GOLGA8A CTSV STIP1 COL6A2 SLC29A1 KDM5D ALDOA IKBKE AREG G0S2 PFKP BHLHE41 SCUBE2 LGALS3BP HNRNPM CDK5RAP3 TMEM45A
HOOK2 SLCO4A1 SPRR2B PRKCSH KRT8 ZNF395 LAMB3 LAMC2 ORC1 DSG1 PLIN1 PCCB ITGB4 EIF1AY CALML3 EGR1 TUBA4A RUNX1 IGSF3 DKC1 TFRC NVL PIM1 SLC6A8 HNRNPU
LONP1 TP63 GLS PPIF TENT4A ITPR3 FSTL1 ACADVL AMOTL2 FTH1 SPINT1 ATIC YTHDF1 KPNA6 TRIM28 SAFB HSF1 ABCA2 WWC1 MTCL1 SPRR1B JUP SDC1 UPP1 SIK1
SPRR1A SNRNP70 DKK1 HOMER3 BRD9 STC2 BSG LAPTM4B AP3D1 AURKB PLCXD1 PLEKHM1 SF3A2 RRBP1 CLUH FST DDX42 KIF13B ITGA3 PPDPF HGS LIMCH1 NPC1 EIF3B GNA11
CXXC1 DAZAP1 GOLGA8H TUBB6 PRRC2C SLC3A2 MAGEA12 SEC61A1 GCN1 SRM GREM1 PLXND1 KRT5 PPFIBP2 CXCL2 KAT2A PLOD3 SLC39A14 CRISP3 MMP3 GAA DNAJB2 MYBBP1A SLC7A1 INTS3
PKD1P1 PILRB SLC20A1 SRC DOHH SLCO3A1 RRAGD SCRIB NUCLEOLIN PIEZO1 NAV2 INAVA SLC52A2 PNPLA2 IL32 SCGB1D2 TTLL12 HK2 NR5A1 SLC67A1 ENGASE GATA3 ARAF FAM30A PROM1
NDRG1 PFKL MVP PKP3 ARPC5L HMOX1 DLGAP4 CFTR SLC7A8 AZU1 JUND SEMA3C TRIM29 PWWP3A PLXNB2 FAM50A UBAP2 BMP2 AATF TSPAN4 DGKD HMGCS1 CCT5 ARHGEF2 CCNF
MYC FBLN2 RNF24 TFAP2C LY6E FUS GGT1 CYP27B1 BRD4 CDCA4 RIPK4 HSPA1A CXCL5 GPAA1 GNA15 HNRNPD CHD1L KLHL21 SUPV3L1 USP22 PTBP1 SQSTM1 MPRIP LAD1

Decreased expression (250):
SNAP25, SPON1, ALDH1A1, MSMB, TMT1A, SYT1, TSPAN6, PCP4, ALDH1A2, LXN, CEP15, CETN2, EMX2, SERPINF1, FKBP1B, ARHGEF3, COG7, PLA2G2A, HPGD, LDB2, TSPAN7, PTPRN2, EAPP, CD52, NPTX2,
PIR, CPE, MECOM, CLU, ZNF277, SDC2, GLUL, TGFBR2, FHL1, ID3, RHOB, FIS1, GSTA4, APOC1, ELOVL2, STEAP1, GPER1, CD200, MEOX2, BCHE, TGM2, SNX10, KCNJ8, ANG, ATP6V1D,
CDO1, CIAO3, BEX1, BCL11A, RTN1, CFI, HP, NPY, SCP2, PRUNE2, CNN3, TMEM50B, TMEM230, PLPP3, MGP, TMEM176B, HHEX, SELENOT, ADH1B, FXYD6, C1orf54, TMEM14A, MED21, CSRP3, ENPP2,
SNCA, GASK1B, SEC23A, S100P, GIMAP4, STMN2, OCRL, IL6ST, LMO2, ADAM28, PITPNC1, ITPR1, COMMD10, ABAT, SERPINB9, PLEKHF2, RASGRP1, UCHL1, GPM6B, MPPED2, ARL3, TRIB2, ACOT13, KCTD12, ORM1,
GUCY1B1, DCLK1, DAZAP2, FBXO3, CDK14, FUCA1, IFT27, ABCG2, IGFBP5, PCSK1, YPEL5, OLFM1, TUBA1A, MAN1A1, MAGI2, CPM, HPGDS, RGCC, ST6GAL1, KCND3, MS4A4A, SLC38A6, FKBP5, RGS10, TLR4,
DNAJB9, FGL2, GIMAP6, MAGEH1, DPYD, AGT, DNM1L, MPC2, TCEAL1, NCK1, A2M, TP53I3, WASHC3, ASRGL1, GTF2A2, HIGD1A, FGF13, PCLO, NEFH, PREPL, FCER1A, RARRES1, FGFR3, SLC1A3, RNF14,
FABP5, LRRC17, NAP1L3, IGFBP2, APOC2, MAPK1, NRGN, YWHAH, HSD17B6, LYRM4, LEF1, CHKB, PAGE4, GNS, GMFG, RDH11, NELL1, TMSB15A, ZFYVE21, SCN3A, TMEM126B, CLDND1, HNMT, ROBO1, SERPINA3,
MRTFB, TIGAR, CFB, CCND2, GLCE, ASCL1, B3GNT2, SMPDL3A, RNF41, AP1S2, CPQ, ARMCX1, UBL3, NMRK1, FAIM2, ATP10D, RNASE6, FLI1, IFT25, CEMIP, COPS7A, TWSG1, MOCS2, NDUFS4, ENC1,
NDUFA1, WFDC2, AKR1C3, TSPAN1, RPRD1A, IDH1, ADIRF, RUNDC3B, GPR37, CRYL1, SLC2A5, CLCA4, TM6SF1, LPXN, NECAP1, NUDT11, IDI1, LAMA4, CFHR2, PRKAR2B, AHCYL2, ID4, GNA13, HIPK3, GRIA2,
TMEM135, CYP1B1, TCTA, GARS1, GREB1, SCNN1A, PRKACB, ITGA4, DUSP1, UBE2N, NR2F2, ARL1, SGPP1, TMEM176A, CAPZA2, AP1S1, BCAP29, YIPF5, PIN1, VAMP5, BMERB1, TNFSF10, FAM107A, ARMCX2, CNIH1

Gene list: HDAC3
histone deacetylase 3. Histones play a critical role in transcriptional regulation, cell cycle progression, and developmental events. Histone acetylation/deacetylation alters chromosome structure and affects transcription factor access to DNA. The protein encoded by this gene belongs to the histone deacetylase/acuc/apha family. It has histone deacetylase activity and represses transcription when tethered to a promoter. It may participate in the regulation of transcription through its binding with the zinc-finger transcription factor YY1. This protein can also down-regulate p53 function and thus modulate cell growth and apoptosis. This gene is regarded as a potential tumor suppressor gene. [provided by RefSeq, Jul 2008] (NCBI Entrez Gene Database, 8841)
Link: https://ncbi.nlm.nih.gov/gene/8841
